Gene set: tamoxifen homo sapiens gpl570 gds4095 chdir
Species: Homo sapiens
Database: Enrichr library Drug Perturbations from GEO 2014
Study: GDS4095
Set type: genes differentially expressed after treatment with a drug or compound
Resource: http://www.ncbi.nlm.nih.gov/geo/

Down-regulated or lower (947):
AA621549, LINC02381, AL832705, ANK1, RNF152, BF508849, AK000085, AF279782, KIF18A, RPL10A, LOC100288693, AI916532, TPR, RPL7A, POFUT4, ZNF107, ZNF236, SVOPL, LOC286059, BC014583, CACNA1I, TBL1XR1, SKA1, CNTN1, SSX2IP,
PQBP1, FLVCR1, 243305_AT, POM121L9P, SAMHD1, RPL18AP3, AW450675, HSF2BP, RALGAPA1, ZC3H12C, AW206286, AW450501, AW591282, FBXL12, RAPGEF4, ASB13, BC037885, N39590, ACBD3, CA776505, PAH, PRKAG2-AS1, CEP104, TOP2A, AK025238,
231308_AT, MRPL4, MED13, APLF, D81004, BC040287, PHLDA1, 230657_AT, BE218418, PRKACB, CENPL, CDKN2AIP, CTTNBP2, HPGD, HEY2, ATXN3, AA921841, PPFIA4, AI655806, CBX3, TAS2R14, LOC595101, QSOX2, PPIG, AW206953,
VAPA, AI709335, ANXA7, HLA-DPA1, IL13RA1, SLC25A16, ZNF750, R43564, SEC14L2, 239258_AT, BG288330, BF954306, FTX, SFPQ, CCSER2, FBXL20, XRCC4, KHDRBS1, BF509210, PCP4, DEGS2, ZNF585A, ST8SIA4, SPATA9, GBP1,
HSD17B12, BPNT1, BU568278, MCPH1, MTMR7, 239780_AT, SERPINB8, 232784_AT, PTENP1, PHRF1, AL049263, TUBGCP5, ZBTB35, AREL1, ATP5F1C, ZNF567, ANP32E, LINC01588, CEP44, IBA57, N4BP2, VCAN, SLF1, PPP4R4, AW188311,
ACRV1, CSPP1, SEH1L, NPIPB3, UBE2D1, AL117577, ERBB4, KLHL13, SQLE, B4GALT1, CCDC136, BRD8, PTGES, NAP1L3, DNM3, MEF2A, PSMB7, ZNF704, TTC3, AA703523, LRRC70, HLA-J, FRMD8, MLF1, SREK1,
240128_AT, LINGO3, UBB, NEGR1, TM2D1, SLC25A21, USP53, MTO1, PML, MRPS11, AF131772, B3GALNT1, DCAF8, AL117560, 217352_AT, MIR17HG, AL157448, CYP24A1, MAF, BC008637, ANKRD13C, SCLT1, TBC1D31, ACTR3, TMEM47,
CXCL1, LOC145474, METTL3, AA780679, UFM1, 1565566_A_AT, MEX3D, AI821449, AACSP1, C14orf39, TFPI2, TMEM18, TRPM7, ISOC1, KIT, NRBF2, 231199_AT, ZNF529, DMXL2, IFNA17, PMPCB, ABCA1, GFM2, POLR2E, AF222858,
TAF1B, TIPARP, CDCA2, ZNF28, AK021807, SLMAP, C21orf91, RPL23, LCORL, PRAC1, LMCD1, AI740836, EDRF1, 238501_AT, BQ025203, ANKRD44, 241756_AT, BC039381, 217379_AT, AK026659, FAM13C, EPHA7, RPL7, KRT13, TUBA3D,
AI535737, KCNV1, BE383308, CD74, TRIM59, AW517148, CENPN, MIR99AHG, ERV3-2, ANLN, BC016022, F13A1, BC036606, SLC18B1, DLEU2L, BCKDHB, AA716482, BLTP1, TERF2, MSS51, FCF1, ZNF485, AA535917, BF681305, RHEBL1,
243763_X_AT, AW593330, UFL1, MYO5A, RBM15, RNF180, FAM217B, TTLL5, 1562416_AT, AP1S3, SPINK1, GAPVD1, 240000_AT, SFT2D1, CEP70, LOC286161, RRAS2, ZNF791, BG536728, 1557403_S_AT, ARHGAP12, ALKAL2, MRPL19, CCDC90B, FAM120A,
EML1, CDC42BPA, AL832272, SMCHD1, LOC100240734, ZGRF1, PATJ, AA807545, MAPK1, N4BP2L2, BC012429, AI341227, PTPRE, TMEM67, BC013926, LOC100505876, AW418562, ZBTB33, DTWD1, DCTN4, AI872374, ARAF, AI076185, KRT35, BF110113,
DAB2, WWOX, EHD1, POPDC3, MED4, HRK, RBM20, 242751_AT, MEGF10, ESF1, SMC1A, BG055267, THRAP3, AL049245, ZFP69B, GAS2L3, LAMA3, LACC1, THADA, SIRT1, KCTD11, AI924246, KLHL5, 235493_AT, H15073,
MYDGF, XCL1, KICS2, EPM2A, NHLH2, SPEN, AF143866, 235730_AT, SNAI1, BC042091, DHODH, KCTD15, TRMT10A, TUBE1, TTF1, BRWD1, ONECUT2, JMJD1C, CHORDC1, PHF3, NFRKB, HYCC2, CPEB4, BLTP3B, DENND2C,
BC035392, CYLD, AIRIM, GASK1A, RBM24, COL11A1, TUSC3, FST, LOC728705, PKIB, AW293316, 237051_AT, DIRAS3, NPRL2, LRIG3, HDGFL3, ZNF93, MED31, TAMM41, LRCH3, RCHY1, RPL7AP9, MN1, RBM39, LUZP1,
LOC100505584, OSGIN2, GLT8D2, BC042892, MANEAL, DTD2, RUNDC3B, GLYR1, AI633738, NIPAL1, CPN2, 1556744_A_AT, OR8G2P, AA327293, LOC254128, BF591615, PDE6D, AI652451, GIGYF2, ZNF460, IGFBP4, KIF21A, STAM2, MT-CO3, IL1R1,
LOC100287515, U79301, SLC7A11, SPIRE2, AI820854, YPEL2, LPP, NR4A3, RGS5, FOXK1, WASF2, PM20D2, COL4A5, EWSR1, T26504, LOC285819, DICER1, AI686664, RAD54B, EGF, RFPL1S, AA283816, TRAFD1, MAK, PRSS35,
SRD5A3, AL049979, MDM2, FCGR2B, AI743753, FSD1L, LOC100129029, ATP4A, TTC8, ZNF678, AA053875, BF355279, TIGD5, MTERF1, AI990790, AK023816, 242476_AT, DHX57, AA805717, DGUOK, NXPE3, AVIL, NBPF1, CENPK, CARINH,
TMEM182, APOE, KLHL21, TAFA4, RPAIN, GGTLC1, LOC100420758, BM041827, 244674_AT, SELENOP, NAB1, AK022022, SLC16A4, FLJ41455, BE972639, N65982, ETNK1, ZDHHC21, CEP112, DCUN1D1, JAK2, ZNF570, NOVA1, SNRPB2, WNT16,
AK001044, CDIN1, 229434_AT, LINC00312, IL20RA, CDKN1C, TASOR2, MTUS1, PGLYRP2, GTF2H1, MCOLN3, VPS13B, AK022136, ZDHHC2, RSU1, AGR3, UBE2J1, LOC100134445, AW086493, AI022132, BMP2K, BF445178, IFNA7, HOXC6, HELQ,
ZNF197, CACNA2D1, HNRNPR, SMTNL2, DNASE1, AP3M2, ZNF568, AI568622, LOC642236, AA398740, BC035156, NR2F2, BOD1L1, ZNF587, CDC25A, KAT2B, CLEC2D, CHML, DNAJC3, SART3, CREM, PLAGL1, ALMS1, HSH2D, MRPL50,
CBX2, COX11, 222371_AT, METTL21A, PIGW, CHST5, AL110165, BC019875, ZBTB1, SCARNA15, BC020562, DNAH2, 242413_AT, CENPBD1P, GABARAPL1, GPCPD1, HBD, BM021056, TBX15, SMAD4, HNRNPA1P27, TLE4, MATR3, TM9SF3, AW953952,
HEG1, NFATC2IP, ANKLE1, RAD51AP1, WASHC1, BC013633, PDE3B, AK027173, LINS1, YLPM1, CXXC5, AA251561, C9orf72, PTGR2, PCDHGA4, TIMM8A, 230917_AT, RSF1, N64630, 216584_AT, WASL, SLC38A12, DSE, RAPGEF6, PTPN13,
JADE1, S100A6, DNAJC12, PRKRA, APC, JAG1, E2F7, ZBTB38, AV700946, CHPT1, PABIR3, POC1B, LOC642533, RAPGEFL1, AL832806, 235847_AT, 237496_AT, THAP9, RHOQ, COL28A1, CCR7, TAPBPL, GULP1, CCL5, AL831888,
STK3, CERT1, FRG1BP, KBTBD8, AK001995, SNORA72, ATXN10, LARP1B, ZNG1F, NEK2, METTL15, RARA, AI057404, GCOM1, 237768_X_AT, TMEFF1, FIP1L1, BIRC3, 1559410_AT, MX1, NTS, SLC9D1, CCDC112, ZNF768, LINC01465,
CXCL11, EMC2, USP45, ESYT2, FBXO8, INO80C, 220855_AT, AF454553, AL049782, MAFF, SOX30, CRYZL1, 237060_AT, CDK11A, AA435933, CYP4B1, IFNA14, FBLIM1, UBXN8, AK000864, INTS6, ENY2, EML4, ZMYND11, TMEM171,
R78413, LOC100507197, 238902_AT, LINC00662, ELF1, AL041224, DCHS1, BC034941, RNFT1, AI807627, AL050065, AI523450, SETDB2, FRMD4B, AF130051, ABCD3, CFAP70, AI684643, NXPH2, TEX14, PALM2AKAP2, AK024819, CHST10, LOC100288320, NOMO3,
LPCAT4, PVT1, BTN3A3, ABHD3, GK5, RPL23AP7, TMEM87A, AU155384, DYRK2, LOC100507584, AL049233, AI538880, AW372457, 235985_AT, AK024528, STK4, BDP1, SETD2, AA572675, CTBS, 1559119_AT, FBXL17, AW469777, CD22, SYK,
SMARCA2, PPP2R1A, POLR3B, ABHD5, DCAF10, RETREG1, CALML4, ZNF670, ZNF33B, CLYBL, THRSP, SKIC3, WWC1, TRA2A, PDLIM3, ZNF721, TM4SF18, DAPP1, E2F8, AW183693, CD55, UQCC1, CCL20, AL833423, PNPLA4,
242403_AT, ESCO1, MRPL30, AI420817, LINC00674, RABGAP1L, CALU, NDUFB6, TNFSF10, 1556743_AT, ARHGEF7, ALG1, RHEB, ZDHHC15, LOC100510495, RPS24, SPTLC3, SNORD50B, DHRS2, ZNF711, HSPD1, AF086369, NAA38, BC016001, LRTOMT,
MAP9, AL832163, TAF4B, BF508288, PHF14, SPG7, GAPDHP62, RAD51, RBM8A, LOC389831, SEC22C, CHM, 217537_X_AT, AI734093, MACC1, PDZK1P1, BF224430, AI821399, BC041050, AA436887, CD47, ARID2, LOC643355, VEZT, 1565597_AT,
MBTD1, CUL2, CRACD, SLITRK4, MAP3K8, RPL15, SECISBP2L, W86659, AV704610, AI051950, FAM204A, BE503598, DPY19L4, SPTLC1, PDZK1, C2CD5, KCNK6, YWHAH, AI692624, PPA2, PMCHL1, WDR33, BACH2, MCC, DCAF5,
U61087, MORC1, AL833691, COL6A1, GADD45G, AF085892, CTNNB1, ARMCX3, LOC100286909, RHOU, LINC00673, FBXL13, BE899474, ADK, TMF1, AK021987, LRRC37A4P, PLCL2, ZMYM5, PAPSS2, SOCS1, CXorf38, INSM1, DPP7, AA528070,
CYP1A1, NIPBL, PCMTD1, ASCC3, HESX1, ICA1L, DLX6-AS1, ZBTB24, NAPEPLD, SSH2, AA825510, AW451633, BF515552, CYTOR, IGHE, CEP78, ADGRF4, ZNF451, LOC401321, SLC16A9, INSYN2A, SMAD7, ALDH7A1, CFAP20DC, 236327_AT,
ATP6V1C2, FARP1, CYP1B1, CTSV, AI884934, FGFBP2, AK024956, RPS4XP6, TCL6, NTRK2, SLFN5, RSAD2, BUB1, RAD9B, MTG2, AV705803, BM353142, BC038557, LACTB2, AI761411, PIK3C2A, AL833553, LONRF2, RBM11, AV704232,
ORC6, CARF, TMPO, AI613089, MAGOHB, R07343, SOAT1, RAD54L2, ZZEF1, LOC100216546, DDX43, AU146983, SEPSECS, GREB1, FAM76B, UGGT2, AK024689, SUCLG2, INPP5F, ACAD8, 243642_X_AT, DLG1-AS1, ANKRD36BP2, U90905, NAP1L1,
SPDYE1, AV702197, DNAJB4, AMDHD1, LOC100293160, DENND1B, ZNF682, ACE2, ABCA5, ST8SIA1, ITGB6, DNAJC13, LOC100510519, RERG, RPS10P7, AKAP10, AW502656, CXCL8, AI806319, CFAP276, LOC100506979, AA621980, ZNF91, W04694, STC2,
ELF2, HLF, AI435586, MTSS2, PRTG, CSGALNACT1, BF055351, ZNF267, 244757_AT, PDZD2, 243134_AT, ESCO2, BC030211, LIPA, MAP3K20, GOLT1B, TMEM68, 244778_X_AT, PBRM1, 217142_AT, AU147152, FAHD2CP
